Organism: Homo sapiens
Source: Enrichr library Diabetes Perturbations GEO 2022
Set type: genes differentially expressed in disease samples or models against controls
Resource: https://appyters.maayanlab.cloud/#/Gene_Expression_T2D_Signatures

Up-regulated or higher (153):
ABCD4, ABCG5, ACKR2, ACTR1B, ADAMTS12, ADH4, ALDH8A1, ALDOB, ALOX12, AMMECR1L, AMPD1, ANGPTL4, ANXA10, AP5Z1, APOB, ATAD5, ATP6V1E1, BAIAP3, BAZ2A, BTG4, BUB3, C1QL3, CABYR, CAMP, CCBE1,
CCDC167, CCDC30, CCDC39, CDC14A, CDH23, CENPW, CHRNA6, CKAP5, CLCA1, CMC1, CNTD1, CNTN3, CRKL, CTSB, DBF4, DLD, DLGAP1, DNAJC21, DNASE2B, DNTT, DPF3, DPYSL5, DSCAML1, EDN3, EFNA5,
EHF, EP400, EPHA4, EPHA7, EPHB6, ESRRA, ETFDH, FAM117B, FAM50B, FGF4, FKBP11, FOXA3, FOXK1, FRRS1L, GANAB, GPR150, GPR37, HDAC9, HRK, HSPBAP1, KDM5B, KIRREL3, KLC3, KLHL35, KLK13,
KLRC3, KRTAP12-1, LBX2, LCA5, LEFTY2, LRP8, LRTM1, MAF, MARVELD3, MATN4, MME, MOBP, MTG2, MYEF2, MYOT, NAPB, NAPG, NAV2, NDC80, NEUROD1, NKX6-2, ODF4, ORC1, OXTR, PADI6,
PCED1A, PDZD4, POLI, POLR3K, PRMT7, PROP1, PRUNE2, PSRC1, PTK6, RAB11FIP2, RAB17, RAD18, RASL10B, RHOH, RIOK1, RMI2, RNF170, RP1, RPRM, RUNDC3A, SBNO1, SCN4B, SEC14L4, SELP, SERP2,
SH3GL2, SHISA2, SLC14A1, SLC30A8, SOX11, SPACA4, SYT16, TBX19, TMEM150C, TMPO, TNNT3, TNRC6A, TOP3A, TREML1, TRMT10C, TTC34, TTC39A, TTC39C, TTLL1, TUBE1, UCP3, UFM1, UNC5A, UTRN, VAV1,
VCAN, WNT9A, ZBED3

Down-regulated or lower (175):
PCNX2, NRSN1, ATP2B2, EIF4G3, CACNA1D, ARHGAP36, HSPA1B, PROCA1, NFAM1, PRKAR2B, JCHAIN, LRR1, ADIPOQ, OLFM1, LMOD1, CEND1, PPM1H, AQP3, SALL1, SLC24A2, IL5RA, GUF1, RAD51AP1, SCGB3A2, PTPRU,
NETO2, APOC1, AMBRA1, B4GALT3, SLN, SLC39A2, AGT, CYBRD1, KCNE1, MYG1, CFD, PHGDH, CDHR4, EHF, CRIP3, BMP10, PVR, HNF4A, SCNN1A, HOXA3, TMEM45B, WASF3, KDM5B, F5, MFAP4,
AMZ1, UPK1B, ZSWIM8, RAB32, PFKP, KLB, WWC2, CLHC1, CDC42EP1, PCBD1, FABP1, POU3F2, PRRC2C, RIMKLA, GLI2, CFAP52, CDO1, TBX1, TMEM163, TNNI2, IL12B, PNOC, CPA2, FCHO1, TTPAL,
EGR2, RECQL, NR4A3, ADRA2C, CRYBB2, SCGB3A1, TH, WDR19, MYBPHL, TMEM132C, NF1, CDH1, MYL4, MAGI1, ACVR1C, SPATA21, ZDHHC1, SLC26A3, RHBDL2, LGALS3, MCOLN1, EPPK1, FAM107A, ITGB1, APOL6,
CYP2E1, FGG, GALNT10, FOXO3, FGF12, RHO, ADGRA3, NAP1L5, DENND2D, UBXN11, GBP6, RUNX1, LSR, CFAP61, DNTTIP1, SCGB1A1, GNAL, LRRTM3, FBXO44, RIPK4, CD207, ODF2L, TNNI1, STX1A, ALDH1B1,
SH2D5, UCP1, CLNK, SMTNL2, WDFY1, UGCG, SPIC, MFSD11, CCL5, ZXDA, SIMC1, LPAR3, CRISP1, SPATS1, TPH2, RAB7B, GPM6B, NTM, FAM135A, MYL7, PTGFR, NR5A1, NRXN3, KRT7, MARVELD3,
CITED1, RAB3B, EPS8L1, CYSRT1, IFNGR2, CST9, GABRA3, WFDC2, NBL1, HSPA1A, ADAT1, MLANA, HP, NKG7, SLC1A2, PPP1R1B, PHF3, NFE2L3, DKK3, NAA40, SAMHD1, PCK1, GNB4, GRIN2C, ELOVL6

Gene set: GSE7196 ERRa-Knockout Mm Chip Heart
Study: GSE7196
